Gene list: GSE220520_6_v_9_ethanol_mouse
Species: Mus musculus (genes given as human orthologs)
Database: Harmonizome dataset RummaGEO Drug Perturbation Signatures
Description: wild type etoh replicate liver strain c57bl/6 sex male vs fat1+/ etoh lps + rve1 replicate liver strain c57bl/6 sex male (RummaGEO, )
Study: GSE220520
Link: https://rummageo.com/term-search?q=GSE220520
Set type: drug perturbation
Association: gene-drug perturbation associations by differential expression of gene following drug perturbation
Measurement: gene expression by RNA-seq

Increased expression (1204):
FCAMR TSG101 CLEC4E SNIP1 EMSY SWSAP1 XRCC4 EIF4E RPL18 CTBS DCTD NECAP1 LEKR1 GJC3 FUNDC1 HMCES B9D2 YPEL4 NOL10 TMEM82 MAD2L2 MAP4K4 PAK4 VPS26C LTBR
XRRA1 COX18 SRF MAP3K1 NFIL3 ID1 MEGF8 THAP7 B4GALT1 SLC45A3 LENG9 GPR31 FNDC8 ZNF22 TUBA8 VMA12 RPL17 RPL7L1 LTK SRSF3 RYBP CNTNAP5 ARHGDIA EMP1 BCL2L15
SLC41A3 GABRE RELB BCO1 TIFA S100A6 CFAP300 ABCE1 IGSF5 KLF9 TXNDC11 REL GET4 EIF4A1 ADORA3 NEDD4L METTL1 TMEM9B RPS9 LPAR1 ADAM9 TRDMT1 PHF23 DDIT3 GPATCH2L
PPP2R5C ARID3A SLC35G2 NOL11 ALOX5 TPM4 MCUB ITGB3 KCTD17 DNHD1 KRAS GMPPA B3GALT1 CAMTA2 ATG16L2 EPM2AIP1 FOSL2 EPS15 NEMF TUSC3 PPP2R5B NKIRAS1 PLD1 KCTD5 ADH7
IFRD1 CRNKL1 LRRC7 MLXIP ZC3H12A LRRC70 HSPA13 SOWAHB DNAI7 DTWD1 ESAM CEP76 SPATS2 PTPN1 FABP4 CA4 CADM4 BHLHA15 ZNF740 FOXA3 CERS5 DIMT1 APCS SSR3 NUTF2
SPPL2A SLC37A1 NUDT18 AK1 GLS GRN MPZL1 MMP9 USO1 ATP2A2 TMC7 RINT1 DPEP3 MMP7 FKBP10 REEP5 ASPRV1 RNF126 MRPL17 SEC24D SETD7 ACOD1 MKRN3 ARL2 CSTB
SSR1 IL1RAPL2 PDZRN3 NOC3L GPR35 ACSL4 DNAH17 ANKRD66 OSMR ABCD4 UBFD1 SDSL LRRC4B TMED7 LBHD1 PRSS16 SMC5 PFN1 INTS5 SEMA4C LTF GALNS HILPDA IL36R MAD1L1
HM13 SPMIP2 VHL ARL15 PGM3 SEMA3A COG8 TMEM268 VTA1 CTPS1 TMEM108 ZNF639 LRRC63 MGAT5 CAPZA2 QPCTL ARHGAP27 ZNF697 CCDC134 ITIH4 CALR SZT2 QTMAN SLC11A2 PLEKHA1
GNB1 CAMLG CARD19 BRIX1 GPX7 NECAP2 ACOX2 RPUSD3 FKBP1A HAVCR2 PABIR1 PLEKHA3 C18orf54 OSBPL10 MAPK7 ZBTB32 USP35 CREB3L3 FBXO44 SLC23A3 PRCP RNF25 SELP SLC26A8 IFNAR1
MAPRE1 TREM1 SYT4 HDAC1 UBE2F FHL3 CFAP69 NPFFR1 TBATA LRRC25 COMMD5 NRG4 POLR3D UBIAD1 CEBPD HNRNPA1 SLC75A1 NOX1 CHST13 P3H1 STPG1 QNG1 SEC61G TM4SF4 TEAD3
TXLNA SLC2A6 OXTR GAN TLR6 TNFSF9 RBM3 CASKIN2 ELMO2 FHAD1 MED31 DUOXA2 CFAP157 FMNL1 FARSA TRPV2 PLAC8 COL4A2 SLC35C1 PRPF40A ZNF513 PSAT1 SLC2A1 SERPING1 HEATR1
PRPF31 IL1R2 CGREF1 GOLT1B RNF149 BMI1 DCLK1 CENPT KCNJ8 TMED4 RIC8A SPCS1 CLIP3 LBP C16orf54 GPHA2 RFXANK CCDC120 EFNA3 RHBDF2 SCOC ARL11 C1orf35 ZBTB5 NOP58
PYCR2 PGS1 PLCB4 ARHGEF10L MTNR1B NFIA SCARA5 B3GALT6 EID2 VGF BBS9 TIMM10B OLR1 RRAS BPGM DNAJC10 ID2 CD93 BORA THOC1 ARF4 QSOX2 CFB UBE2M GPR62
NCEH1 DEF6 EBI3 TRMT61A TMED5 ENTR1 FUBP1 SYT12 SNX20 CSGALNACT2 CCDC59 PRKX CNOT9 NFKBIE OSM AKIRIN1 ITGA7 RBM25 PLA2G12A GTF2A2 ATP6V0E1 GRHPR TBL1XR1 PNP PROS1
ZNF324 RELT DTX2 PSTPIP1 PLIN5 JUNB ENTPD7 CCDC125 CPB2 GRB10 TSR3 EIF2S2 C8orf76 FRZB FNBP1L FBN1 SERPINE1 DESI2 ELMOD3 GALNT17 CD9 TUG1 MCTS2 NNMT SLAMF9
RPAP3 TRIM25 CD244 GBA1 NAP1L1 HELB POLB UPP1 KDELR2 CCDC88B CERKL DHPS POLR1H SEC23IP ZNRF1 HAMP RCCD1 RPS15A BET1L YIPF5 EPN2 DNAJB5 SERINC1 BCAP29 CCL19
PAN2 EIF2S1 EXOSC1 SLC52A2 H2AX SECISBP2 RAB11A CCDC184 SH3PXD2B RAD54B CD24 CDK20 SYBU LTV1 ITGA5 TMEM167A CA13 APPL1 APCDD1 ALDH3A1 MBD6 SERPINA12 NOSTRIN CD52 DTX3
PCGF6 IKBKE TAF1C LEPROTL1 TMED2 LGMN STEAP1 RTRAF COL4A1 FGB ASNS SBNO2 S100A8 TES SNRPF FFAR1 ZSCAN20 TENM2 ARHGEF2 CSF3 CH25H ANKRD53 CPSF2 LPGAT1 FRY
TBCB SPRED3 EDEM3 RPS5 UBE2G2 MS4A4A SEC61A1 MYO16 SRA1 NRBP2 PPP1R18 LYVE1 TBL2 C14orf119 GARIN1A TACC1 ATXN7L3B ATG13 RALGAPA1 SPCS2 ICAM1 IRAK3 MAP1LC3B TAB2 CCNL2
CXCL9 RAP1GAP2 PID1 TAF9B TPCN2 CXCL14 RPS8 SSX2IP ZNF25 DPH3 GADD45G ITIH3 LIN7B BIRC2 HESX1 ENPP4 RP9 SGSM3 JAML IL17D RIPK3 BBS12 HRH2 LITAF VWA3A
SLC39A7 DPPA2 IFT22 INSIG2 MCRIP1 GRK2 R3HCC1L KTI12 PLA2G7 ATP6V0C GJA1 MED24 VILL NUPR1 CYB561 HYPK PCGF2 PLIN4 NXF1 RASD1 SLC35E4 LPXN STT3B NOB1 ADAP1
IL4R INHBB TMEM165 VARS1 SEC13 SLC25A12 FKBP5 HACD3 CLTC RILPL2 CIDEC LTAP1 GIPC1 ITGA4 CRELD2 TRAF3 SYNPO TDO2 L3MBTL3 RAC2 MKS1 SELL SEMA7A CDC42SE1 ST7
GPR107 C9orf72 PTX3 EIF4G3 RNF26 YRDC BATF MIGA1 PKM THBD NEK6 MYC EREG SLC43A3 VTN USP43 ZNF821 CEP85 POP7 SMYD4 DONSON SFI1 ADRB2 IL36G CLDN14
CD302 TMBIM4 IL17RA FFAR4 MCEMP1 EVA1C FABP12 PLEKHG2 GATA6 LY6E GCA SLC25A33 S100A11 TRIM39 MTHFD2 CCDC149 FBXO31 PORCN CD63 PTPRN2 NFASC TMEM248 AMIGO3 MUC1 PSMB5
TMEM209 LOX BUD31 LDHA PLPP5 C1orf116 SLC39A10 FAM76B INSL3 TIMP1 TINAGL1 ANAPC16 SFXN3 PFDN4 IQCK EPO ABLIM3 TENM1 MRPS18B BBIP1 TRAF2 CTSL TNFSF12 PSMD8 PAK1IP1
PAWR RIPPLY1 CAPZB KCNH7 ZSCAN22 SACK1G CFL1 SLC16A3 OR10J5 TNFAIP3 CYRIB EGFR SARM1 NUCKS1 CD34 TBC1D24 ZNRD2 PDLIM7 WFS1 NUDCD1 TACC2 ELOC PBX3 MIOX APOBEC3H
UBA5 GFPT1 LAMA5 MORC4 TMED9 TM9SF2 CDK9 ADAMTS18 TFDP1 CHRDL2 MRGBP QSOX1 DNAH3 CFAP418 MSN FOXL1 CRLF2 MYOM3 CLEC4D MYDGF FAM187B PHGDH GZMB TRAM1 TMEM119
ERLEC1 EXOSC4 UBE2J1 ARSG ELF3 ECSCR CKAP4 LURAP1L TSEN54 DOCK10 MPHOSPH6 SRPK1 DENND5A PDE12 SLC11A1 EME2 PELO MAB21L2 ITGAM MAN2A1 KLHDC10 FXYD5 POLR1D THPO TMEM214
SCX NF1 SFTPC MED19 SPRYD3 INSC RASIP1 SUSD6 GSDME SURF4 ELOB STX5 ERH CPD RSPH1 ANAPC10 SLC66A3 FPR2 PYM1 SH3BGRL3 APLN PAK2 VIM TMPRSS2 NOS3
TWIST1 C3orf52 ORAI2 CCDC78 TSPYL2 MARVELD3 BLTP1 MGARP UBLCP1 DCN ATP6V1G1 PALM2AKAP2 SGCB PRPF4 GRIA3 NOVA1 TFG AFDN HCFC2 PLAUR IL10 HP BARX2 EEF1E1 DDX39A
FCER1A TLNRD1 DNAJB11 ATXN7L3 MYADM PIM1 IFITM5 VPS37C CREB3L2 C1orf226 FN1 MYO1G PPP1R3F CCR1 FBXO2 SELENOS ENKD1 RANBP1 KDM4A ZMPSTE24 TANK FNDC3B TNF ERP27 TCTN2
SCAMP5 SNRPD1 GRID2 GIN1 LHFPL5 BICD1 NEDD9 HSPA5 FSTL3 LRRTM3 PPRC1 CD33 STING1 DDX28 PFKFB2 TUT1 BYSL TBC1D2 HARS1 ADAMTS9 APOLD1 RWDD4 CCDC88A CYYR1 GPRC5B
SPATA24 KCNT2 SERINC3 RAI14 BAZ1A PPP1R14B EZR FGL1 ROM1 VMP1 MTDH ZFC3H1 LRRC42 SLC10A2 FAM135A SNX1 ZDHHC13 CREB3L1 NRN1L SEC22B SLC16A1 GEMIN6 TEPSIN IL18BP UNC45B
CAMKK1 ATL2 PRPF38A MRPL32 FOXRED1 HSPB8 RPL27A FGA PRUNE1 ZSWIM1 PROCR RHBDD2 TMEM125 SCN8A NSRP1 RAD9A ARPC5 MMP28 S100A9 UFM1 SELE MDM2 UGGT2 DOK3 WNK3
FOLH1 RNF38 PHF20L1 MGAT2 SCCPDH FAM174A PLPPR1 GOSR2 AMN FCER1G ELP5 ST3GAL5 DBN1 BLZF1 DDI2 RAB7A CDK2AP1 YJU2B TMEM128 RCAN2 DERL1 HCRTR1 TTPAL AHI1 GPX3
MPG ORM1 MMP24 ZNF292 FYB2 PHF5A RRS1 ZNF184 RAB4B FICD SCYL2 TMEM263 ARHGEF26 FGG SSR2 TWF1 ACKR1 GRINA ZNF865 TOR3A CALB2 LRG1 SPSB3 FTSJ3 MILR1
MVP SF3B5 ZDHHC12 SPP1 IRF7 DPEP2 ACP3 GAS2L1 DNAH12 FGF21 CIAO2A CRISPLD2 MYD88 TSPO DSTN PDIA3 GFPT2 OSBP ADAMTS4 MACROH2A2 GRM2 NFKBIZ SYS1 CD28 TNFRSF12A
PNO1 RPP25L DLGAP2 SRGN CCL5 HPRT1 CCDC137 TPD52 PHKG2 ARFIP2 LIN52 HELQ UBE2V2 DOT1L FAAP24 HMOX1 CNTNAP1 SEMA6B STX6 PTGES2 SMIM45 VXN SLC12A4 SEC23B HIF3A
NKX3-1 UTP23 EDNRA TMED10 ARHGAP1 CRYBB3 ALKBH4 FBXO4 NUS1 POLR1G SUPT20H BCL7B HSP90AA1 GDE1 RHOC GRK3 DPM2 CRY1 BST1 CCDC126 GINM1 TMEM138 LRFN3 ALKBH1 LYSMD3
ANO10 CCDC71 MORF4L2 PPIP5K2 RPS20 RTN4RL2 ZBTB7C LTB4R ARFIP1 MRPL54 NOL12 DNAJC12 CAMK2D VASP SLC13A5 SLC35B1 CLIC1 MAPK8IP3 TAGLN2 MDFI CYCS TNIP1 GSDMD CEP97 LY6D
ARFGAP3 SSU72 RBX1 E2F8 NLRP12 TREML2 BMPER SRPRB DMXL2 FAM222A GUCY2C NUP160 RPP38 ARF1 NOLC1 POLR2D ZNF623 POLR1F GTF3C6 HPX STX18 PIK3C2A RHNO1 NCSTN CDKL3
AOAH MAMLD1 DRAM1 RPL12 SEBOX IL1R1 GLIPR2 SACK1A HEXIM1 ADORA2A ZC3H7A TM9SF1 SKIL CP AIFM2 FAAP20 PDCL MANF SPATA6 SLC39A14 POLR1E ETFBKMT AMZ2 SPX ADPRH
TSR1 RFWD3 ABCC5 CPNE8 NPNT MAMSTR SNX10 GZMA CCAR1 PDK3 PTK2 PPM1D CAPZA1 RAB18 TSSC4 XBP1 CALU HRCT1 PLP2 DUSP2 ITM2C SLC2A10 POGLUT1 PIWIL2 INTS7
WTAP NIPSNAP2 RAPH1 MAP3K6 KCTD15 TPST1 SLC41A2 SLC40A1 OCSTAMP CHI3L1 DDA1 SRP19 MAPK13 POLE4 PFN2 FSTL1 IL6 ACTB SRP68 CD38 TCTN3 MMP14 HOMEZ NGDN CTDNEP1
NPY SACK1C DPY19L1 MARCKS RPL3L ZNHIT3 OVCA2 ADAMTS15 ALKBH6 BCL10 TAL1 RAB31 ALPK1 CD300LF ASB5 FRRS1L DUSP18 CDIPT PON2 DENND10 TMEM258 USP11 C19orf47 KCNE4 RAB34
PKMYT1 CAMK2N2 ZDHHC24 AP3S1 ABCA13 DPP9 ARPC3 ELMO1 VAMP5 ANKRD2 GFRA1 RNF19A THBS4 DXO DNAJC18 ZCCHC10 PITPNM1 MARCHF9 UNC45A FLOT1 NRBF2 CDKN1A POU6F1 RIMS2 SLC22A5
TMEM39A SPRYD4 FLVCR1 CLPTM1L ERGIC2 GNL3L PDE1B MSRB3 PRELID3B TMEM87B KRT222 NAPB SOCS3 IL1RN MAP7D1 JAK3 PRG4 STEAP4 PAIP1 CHD9 GADL1 TCEAL9 IL23A PGLYRP1 ARPC1B
FGR PYGO2 BLCAP HEG1 XTBD1 COPG1 HRH1 RCE1 NIPA2 CEP162 TRIM27 VCAN ABCC1 TCF7L2 AMBP SUMO2 IFI27L2 ATP6AP2 PIGA TMEM184C CAPG PDE6A TMEM181 ADAM8 SERP1
HGH1 SYVN1 TMEM41A LCN2

Decreased expression (454):
AACS, AADAC, ABCA2, ABCD2, ABCD3, ABCG5, ABCG8, ABHD16A, ABTB1, ACAA1, ACACA, ACAD10, ACLY, ACSF2, ACTN1, ADAMTS13, ADGRA3, ADGRV1, ADH1C, ADSS1, AFM, AFMID, AGO1, AK2, ALB,
ALDH1L1, ALDH2, ALDH5A1, ALDH7A1, ALDH9A1, ALS2, AMBRA1, AMZ1, ANGPTL6, ANGPTL7, AOX1, APLP2, APOA2, APOC1, APOE, AQP8, ARL4D, ARL6IP1, ASB18, ASPSCR1, ASS1, ATE1, ATG3, ATIC, ATP5F1A,
ATP5F1B, ATP8A1, AUH, BACH2, BAG2, BANK1, BCKDHA, BCKDHB, BDH2, BICD2, BKGD, BPHL, C7orf57, C8G, CA1, CA5A, CADM1, CADM3, CAPRIN2, CCDC142, CCDC148, CCDC30, CCL21, CCN1, CCND1,
CD19, CD300LG, CD5L, CD82, CD99L2, CDADC1, CDC42EP4, CDH13, CDKN1C, CDS2, CENPB, CENPQ, CERT1, CFAP20, CGNL1, CHP2, CHRNE, CIITA, CLDN12, CLEC4F, CLN3, CMTM4, CMTM8, CNOT1, CNST,
COASY, COL14A1, COLEC10, COLEC11, COP1, COX7C, CPQ, CREBL2, CRYL1, CRYZ, CS, CSNK2A1, CTC1, CTSB, CYB5A, CYB5R3, CYC1, CYP4V2, CYP4X1, DBP, DCXR, DELE1, DEPP1, DEPTOR, DGCR2,
DGKD, DHFR, DHRS7, DIPK2B, DLAT, DMAC2, DNAJC14, DNAJC28, DOCK9, DPYD, DSG2, DSPP, DUSP6, DUT, DYNLL2, DZANK1, EFEMP1, EIF4B, ELOVL6, ENPP5, ERICH3, ERLIN2, ESD, ETFA, FAM149A,
FAM151B, FAM219B, FASTKD2, FBXL20, FBXO3, FCER2, FDX1, FECH, FGGY, FHOD3, FITM1, FLII, FNIP2, FREM2, FRMD4B, FTL, FZD8, GABARAPL1, GAMT, GAS1, GAS2, GASK1A, GBE1, GCDH, GCH1,
GCHFR, GCKR, GCLC, GDF6, GM2A, GNG7, GNPDA1, GPLD1, GPR12, GPRC5C, GPRIN3, GRAMD1C, GRID1, GRIN3B, GSTO1, GSTT1, HAO2, HGFAC, HIBADH, HIPK2, HNMT, HP1BP3, HRG, HSD17B11, HSD17B6,
HSPA12A, HSPD1, IDH2, IDH3B, IGF2, IGFALS, IGSF21, IGSF23, IKZF3, IL15, IL18, INSYN1, ITM2B, IVD, JPH1, KCNA2, KCNAB2, KCNJ16, KCNJ5, KCNMB3, KCTD2, KDSR, KIAA0319, KIAA0930, KIF16B,
KIF1B, KLC4, KLHL13, KLHL22, KLHL24, LHPP, LIG1, LIMD2, LIN7A, LIPC, LONP1, LRIT1, LRIT2, LRP4, LRRC17, LTBP4, MACROD1, MAMDC2, MAN2B1, MAOB, MAP3K13, MAP3K15, MAP3K4, MAPK9, MAPKAPK3,
MARCHF8, MCCC1, MCF2, ME1, MERTK, METTL26, MFSD1, MGST3, MID1IP1, MKLN1, MME, MMP19, MOV10, MPC2, MROH7, MRPL39, MRPS35, MSRA, MTR, MTX3, MYO10, N4BP2L1, NAALADL2, NCBP2AS2, NCMAP,
NCOR1, NDUFAF1, NDUFAF6, NES, NFIX, NGEF, NHSL3, NONO, NOTCH2, NPR2, NQO2, NR1D1, NRXN1, NRXN2, NTM, OAT, OCIAD2, OGN, OLFML1, OPA1, OR52H1, ORMDL1, OSBPL5, OSBPL8, OTC,
PACSIN2, PAG1, PALMD, PAPLN, PAPSS2, PARD3B, PARP6, PAXX, PCCB, PCSK6, PCYT1A, PDCD4, PDHA1, PDK1, PDPR, PFKM, PGRMC1, PHLPP1, PIANP, PIGR, PIH1D1, PIP5K1C, PIPOX, PLA2R1, PLEKHA6,
PLSCR2, PM20D1, PMF1, PNPLA3, PON1, PPFIA4, PPM1B, PPP1R37, PPP2R5D, PPP6R1, PRLR, PROC, PRODH2, PRPF8, PRPS2, PRXL2A, PSAP, PTDSS1, PTP4A2, PTPRA, PTPRF, PTPRT, PYGL, RAB10, RAB1B,
RBM47, RBPMS2, RCBTB1, RDH16, RDM1, RDX, RELN, RETREG3, RGN, RHOU, RHPN2, RIDA, RNF152, ROBO2, RUVBL1, SARDH, SBK1, SCRN3, SDHA, SDHB, SEMA3D, SERPINF1, SFT2D2, SGPP2, SH3BP5L,
SHPK, SLC16A2, SLC17A4, SLC22A7, SLC25A21, SLC25A37, SLC25A44, SLC26A4, SLC27A5, SLC39A4, SLC66A2, SLC67A1, SMARCC2, SMG6, SMIM10L2A, SNED1, SNX29, SNX30, SOD1, SORBS1, SORD, SOSTDC1, SPAG9, SPC24, ST13,
STAT5B, STK11, SUCLA2, SUCLG2, SUCNR1, SUGCT, SULT1A1, SVIL, TBC1D9B, TCEA3, TCN2, TENT4B, TEX264, TGFBI, TIPE3, TKT, TM4SF5, TMBIM6, TMEM14A, TMEM26, TMEM276, TMEM63A, TMEM70, TMPRSS6, TNFRSF14,
TNFRSF19, TOM1L2, TPM2, TPRKB, TREM2, TTR, TXNL4B, UBE2H, UBE2R2, UGP2, UGT3A1, UHMK1, UMPS, UPP2, UQCC1, UQCRC1, UQCRC2, VPS8, VPS9D1, WARS2, WDFY3, WDR91, WDTC1, WFDC1, WRN,
XPC, ZCCHC14, ZNF385B, ZNRF3
